Organism: Homo sapiens
Source: Enrichr library Proteomics Drug Atlas 2023
Set type: proteins whose abundance changes after treatment with a compound
Resource: https://www.nature.com/articles/s41587-022-01539-0

Up-regulated or higher (145):
- GATC (glutamyl-tRNA amidotransferase subunit C)
- PITX1 (paired like homeodomain 1)
- SPRYD7 (SPRY domain containing 7)
- NFKBIE (NFKB inhibitor epsilon)
- CDC37L1 (cell division cycle 37 like 1, HSP90 cochaperone)
- ETAA1 (ETAA1 activator of ATR kinase)
- CHDH (choline dehydrogenase)
- S100A10 (S100 calcium binding protein A10)
- ID1 (inhibitor of DNA binding 1)
- IFT54 (intraflagellar transport 54)
- VPS37B (VPS37B subunit of ESCRT-I)
- GSKIP (GSK3B interacting protein)
- TIMM8A (translocase of inner mitochondrial membrane 8A)
- HIF1A (hypoxia inducible factor 1 subunit alpha)
- WSB1 (WD repeat and SOCS box containing 1)
- RARG (retinoic acid receptor gamma)
- ZNF317 (zinc finger protein 317)
- RHBDF1 (rhomboid 5 homolog 1)
- ATP5F1D (ATP synthase F1 subunit delta)
- SEMA4F (ssemaphorin 4F)
- MT1E (metallothionein 1E)
- ZC3HAV1 (zinc finger CCCH-type containing, antiviral 1)
- RGPD2 (RANBP2 like and GRIP domain containing 2)
- CD320 (CD320 molecule)
- RBM20 (RNA binding motif protein 20)
- INO80B (INO80 complex subunit B)
- ADGRV1 (adhesion G protein-coupled receptor V1)
- DYNLL2 (dynein light chain LC8-type 2)
- GEMIN8 (gem nuclear organelle associated protein 8)
- S100A2 (S100 calcium binding protein A2)
- TRAF5 (TNF receptor associated factor 5)
- DYNLRB1 (dynein light chain roadblock-type 1)
- COMMD3 (COMM domain containing 3)
- SEMA3A (semaphorin 3A)
- GRHL1 (grainyhead like transcription factor 1)
- MIF4GD (MIF4G domain containing)
- TMEM102 (transmembrane protein 102)
- ATXN7L1 (ataxin 7 like 1)
- ZFYVE28 (zinc finger FYVE-type containing 28)
- PWWP3B (PWWP domain containing 3B)
- ATP6V0D1 (ATPase H+ transporting V0 subunit d1)
- EIF3K (eukaryotic translation initiation factor 3 subunit K)
- ZNF729 (zinc finger protein 729)
- POLR2M (RNA polymerase II subunit M)
- EHF (ETS homologous factor)
- RUNX2 (RUNX family transcription factor 2)
- BAHD1 (bromo adjacent homology domain containing 1)
- PEX19 (peroxisomal biogenesis factor 19)
- TLE5 (TLE family member 5, transcriptional modulator)
- EIF1AX (eukaryotic translation initiation factor 1A X-linked)
- COPS4 (COP9 signalosome subunit 4)
- UBE2B (ubiquitin conjugating enzyme E2 B)
- RPS6KA4 (ribosomal protein S6 kinase A4)
- CREBZF (CREB/ATF bZIP transcription factor)
- PIH1D1 (PIH1 domain containing 1)
- NOVA1 (NOVA alternative splicing regulator 1)
- ZYX (zyxin)
- FUBP1 (far upstream element binding protein 1)
- COMMD8 (COMM domain containing 8)
- DNAJC24 (DnaJ heat shock protein family (Hsp40) member C24)
- TACC3 (transforming acidic coiled-coil containing protein 3)
- CCNF (cyclin F)
- CYB5D2 (cytochrome b5 domain containing 2)
- FAM241B (family with sequence similarity 241 member B)
- RAD54L (RAD54 like)
- CHRNA5 (cholinergic receptor nicotinic alpha 5 subunit)
- DDTL (D-dopachrome tautomerase like)
- SUMO2 (small ubiquitin like modifier 2)
- VEZT (vezatin, adherens junctions transmembrane protein)
- CCDC32 (coiled-coil domain containing 32)
- SLC35F3 (solute carrier family 35 member F3)
- HEMK1 (HemK methyltransferase 1, mitochondrial release factors N(5)-glutamine)
- IPMK (inositol polyphosphate multikinase)
- TTLL5 (tubulin tyrosine ligase like 5)
- SRXN1 (sulfiredoxin 1)
- SLC35F2 (solute carrier family 35 member F2)
- YBX3 (Y-box binding protein 3)
- CHKB (choline kinase beta)
- GINS4 (GINS complex subunit 4)
- JPT1 (Jupiter microtubule associated homolog 1)
- PLIN2 (perilipin 2)
- ISCA2 (iron-sulfur cluster assembly 2)
- GEMIN6 (gem nuclear organelle associated protein 6)
- ZNF28 (zinc finger protein 28)
- COQ9 (coenzyme Q9)
- PEX7 (peroxisomal biogenesis factor 7)
- TPM2 (tropomyosin 2)
- ZNF267 (zinc finger protein 267)
- SP100 (SP100 nuclear body protein)
- PTPN18 (protein tyrosine phosphatase non-receptor type 18)
- CLOCK (clock circadian regulator)
- RWDD4 (RWD domain containing 4)
- UBE2C (ubiquitin conjugating enzyme E2 C)
- PDCD6 (programmed cell death 6)
- TPT1 (tumor protein, translationally-controlled 1)
- PIEZO1 (piezo type mechanosensitive ion channel component 1 (Er blood group))
- HSBP1 (heat shock factor binding protein 1)
- CALB2 (calbindin 2)
- COL11A1 (collagen type XI alpha 1 chain)
- SF3B5 (splicing factor 3b subunit 5)
- FKRP (fukutin related protein)
- CKS2 (CDC28 protein kinase regulatory subunit 2)
- ACIN1 (apoptotic chromatin condensation inducer 1)
- ACVR2A (activin A receptor type 2A)
- ADIPOR1 (adiponectin receptor 1)
- SORT1 (sortilin 1)
- ENC1 (ectodermal-neural cortex 1)
- GTSF1 (gametocyte specific factor 1)
- CLCN5 (Cl-/H+ antiporter 5)
- RPSA (ribosomal protein SA)
- DUS4L (dihydrouridine synthase 4 like)
- NFE2L3 (NFE2 like bZIP transcription factor 3)
- GINS3 (GINS complex subunit 3)
- STK17B (serine/threonine kinase 17b)
- ELOB (elongin B)
- CRTC1 (CREB regulated transcription coactivator 1)
- KRT222 (keratin 222)
- MPV17 (mitochondrial inner membrane protein MPV17)
- NUCB1 (nucleobindin 1)
- GTF2A2 (general transcription factor IIA subunit 2)
- ARHGEF19 (Rho guanine nucleotide exchange factor 19)
- RPUSD1 (RNA pseudouridine synthase domain containing 1)
- OSGIN2 (oxidative stress induced growth inhibitor family member 2)
- GCSH (glycine cleavage system protein H)
- LYST (lysosomal trafficking regulator)
- SESN1 (sestrin 1)
- GINS2 (GINS complex subunit 2)
- SLC27A3 (solute carrier family 27 member 3)
- PRMT6 (protein arginine methyltransferase 6)
- CRADD (CARD and death domain containing adaptor protein)
- UBE2A (ubiquitin conjugating enzyme E2 A)
- RNASEH2C (ribonuclease H2 subunit C)
- JAK3 (Janus kinase 3)
- AURKAIP1 (aurora kinase A interacting protein 1)
- SON (SON DNA and RNA binding protein)
- CEP44 (centrosomal protein 44)
- SUCO (SUN domain containing ossification factor)
- ODC1 (ornithine decarboxylase 1)
- ADAM21 (ADAM metallopeptidase domain 21)
- CRY2 (cryptochrome circadian regulator 2)
- JMJD4 (jumonji domain containing 4)
- LSM5 (LSM5 homolog, U6 small nuclear RNA and mRNA degradation associated)
- VSNL1 (visinin like 1)
- HERPUD1 (homocysteine inducible ER protein with ubiquitin like domain 1)
- DNAJB2 (DnaJ heat shock protein family (Hsp40) member B2)

Down-regulated or lower (147):
AASDH, ABHD17B, ABHD17C, ACTN3, ADGRE2, ADGRF1, ADM, AGPAT4, AKR1C3, ATP5IF1, ATP6V1F, ATP8B3, BBS4, BSDC1, C7, CBR1, CCDC102A, CCDC82, CCNG1, CCSAP, CDKN1A, CEP70, COQ4, COX7A2, CRELD1,
CRLF1, CYLD, DNAJC5, DOCK4, DOHH, ECM1, EPDR1, ESAM, F10, F13A1, FAM117A, FAM133A, FAM13A, FAM171A2, FAT2, FBXW8, FGA, FGB, FN1, FRK, FRMD6, FSIP2, GAS2L1, GCDH, GGT7,
GLDC, GRAMD4, HDAC5, HDDC3, HMGCR, HSPBAP1, IKBKG, IL27RA, INPP5J, ITFG2, JAGN1, JRK, KLHL5, KPNA5, LIFR, LMF1, LMLN, LYPD3, MAST3, MCM9, MCRIP1, MEX3C, MITD1, MTHFD2L, MTRF1,
NDST2, NIPSNAP3A, NR4A1, NR4A2, OSCP1, OTUB2, OTUD3, PACRGL, PCDH1, PDE4DIP, PDE5A, PHLDA3, PLA2G12A, PLD2, PLEKHJ1, PLGRKT, PPFIA3, PPTC7, PUS10, QTGAL, RAP1B, RCCD1, RFX7, RNASET2, RNF126,
RNFT2, RPL36A, RTL8C, RYK, SASH1, SCNN1A, SCRN3, SETD6, SH3D19, SHFL, SIDT2, SLC26A11, SMC1B, SNX16, SPATA2L, SPIN4, TATDN2, TGFB1I1, TIMM17B, TJAP1, TMEM231, TMEM39A, TMEM51, TNFAIP3, TPM4,
TRIM15, TRIM37, TRMT2B, TSC22D2, TSPAN3, TSPAN33, TUSC2, TVP23C, UBE3D, USP43, VAV1, WASF3, XRCC5, ZDHHC2, ZFP64, ZMAT5, ZNF397, ZNF408, ZNF446, ZNF451, ZNF580, ZNF594

Set: Atglistatin
